Gene list: CPC013 HT29 6H-s1040-10.0
Species: Homo sapiens
Database: Enrichr library LINCS L1000 Chem Pert
Set type: genes differentially expressed after treatment with a drug or compound
Resource: https://clue.io/

Up-regulated or higher (4):
- CDC14A (cell division cycle 14A)
- JUN (Jun proto-oncogene, AP-1 transcription factor subunit)
- ADH5 (alcohol dehydrogenase 5 (class III), chi polypeptide)
- TM9SF1 (transmembrane 9 superfamily member 1)

Down-regulated or lower (18):
- ARHGAP35 (Rho GTPase activating protein 35)
- HDAC6 (histone deacetylase 6)
- ASMT (acetylserotonin O-methyltransferase)
- EHMT1 (euchromatic histone lysine methyltransferase 1)
- SH3BP5 (SH3 domain binding protein 5)
- DDIT4 (DNA damage inducible transcript 4)
- EN1 (engrailed homeobox 1)
- FAM149B1 (family with sequence similarity 149 member B1)
- BCLAF1 (BCL2 associated transcription factor 1)
- CALU (calumenin)
- AMDHD2 (amidohydrolase domain containing 2)
- CENPS (centromere protein S)
- SMNDC1 (survival motor neuron domain containing 1)
- NOS3 (nitric oxide synthase 3)
- CARMIL1 (capping protein regulator and myosin 1 linker 1)
- ARPC2 (actin related protein 2/3 complex subunit 2)
- ABCA6 (ATP binding cassette subfamily A member 6)
- CA4 (carbonic anhydrase 4)
